Organism: Mus musculus
Source: Enrichr library Disease Perturbations from GEO
Set type: genes differentially expressed in disease samples or models against controls
Resource: http://www.ncbi.nlm.nih.gov/geo/

Up-regulated or higher (316):
1200016E24RIK 1600014C10Rik Abca3 Abcb4 Abcg2 Abhd1 Abhd4 Acaa2 Acadvl Acat3 Acox2 Actb Adh4 Afm Agt Akr1a1 Akr7a5 Alad Alas2 Alb Aldh1b1 Aldob Ambp Amy1 Aox1
Apcs Apoc2 Apoe Apoh Apom Apon Aqp9 Atox1 Atp5mc2 Atp5mj Atp5mk Atp6v1e1 AW112010 B2m BC021614 Bckdhb Blvrb Bsg C2 C4bp C8a C8g C9 Calr Capns1
Casp6 Cbs Ccl9 Ccng1 Cd5l Cd81 Cela1 Cenpq Ces1g Ces2c Ces2e Chchd2l2 Cks1b Cks2 Cox5b Cox6a1 Cox6b1 Cox6b2 Cox7a2 Cox7c Cox8a Coxfa4 Cp Creg1 Crot
Csde1 Cth Ctsb Ctsd Ctsl Cyc1 Cyp2c29 Cyp2c38 Cyp2c39 Cyp2d9 Cyp4a10 Dbi Dcn Ddc Dio1 Dpys Dusp1 Ebpl Ech1 Echs1 Eci1 Eef1g Eef2 Lbp Ei24
Eno1 Ephx1 Ero1a Esd Ethe1 F13b Fah Fbp1 Fermt2 Fth1 Ftl1 G6pc1 Gabarap Gabarapl1 Gapdh Gc Gcdh Gclc Ghitm Gldc Glo1 Glud1 Gm10269 Gm16374 Gm3150
Gm5805 Gng5 Got2 Gpx1 Grhpr Gsta1 Gsta2 Gstm3 Gstm4 Gstp1 Gstz1 Gulo Gsr H1f2 H2-D1 H2-L H2-Q10 H2bc13 H2bc4 Hacd2 Hadh Hal Hao2 Hax1 Hba-a1
Hbb-b1 Hhex Hibadh Hint1 Hmgcl Hsd17b11 Hsd17b6 Hsd3b7 Hspd1 Htatip2 Dap Idh1 Igfbp2 Igfbp7 Insig2 Itm2b Kmo Krt18 Krt8 Kxd1 Lamp2 Lap3 Laptm4a Lcat Ldha
Lect2 Lgals8 Lgals9 Lipc LOC100044627 LOC100048552 Lpl Mad2l1 Gckr Mbl2 Mmd Mpc1 Mrpl16 Mrpl27 Mt1 Mt2 Psap Mup10 Mup7 Naxe Ndufa1 Ndufa13 Ndufa3 Ndufa7 Ndufa8
Ndufa9 Ndufb8 Ndufs2 Ndufs6 Ndufs7 Neat1 Nme2 Hrg Nsfl1c Oaz1 Oaz1-ps Ocln Orm1 Ost4 P4hb Paip2 Pcbd1 Pdcd5 Pdcd6 Pdia3 Pebp1 Pemt Phyh Pla2g12b Plg
Plin2 Pnpla7 Pnpo Pnrc1 Pomp Ppa1 Ppib Prdx1 Psen2 Psma4 Psma5 Psma7 Psmb3 Psmb4 Psmb6 Psmb7 Psmc2 Psmd1 Psmd11 Psmd14 Psmd2 Psme1 Ptms Pttg1 Qprt
Rab5if Rbp1 Rida Rpl19 Rpl31 Rpl31-ps12 Rpl38 Rplp1 Rps14 Rps2 Rps20 Rps23 Rps26 Rps27l Rps28 Rps29 Rps5 Rtn4 S100a10 Saraf Sco2 Sdc4 Sdhb Sdhd Selenof
Selenoh Serpina1c Serpina3k Serpina3n Serpind1 Serpinf2 Sgk2 Slc17a3 Slc22a1 Slc22a7 Slc25a10 Slc25a23 Slc25a25 Slc25a5 Slc40a1 Slc67a1 Spp2 Sqstm1 Stard10 Sult1a1 Sumo3 Suox Swi5 Tlcd2 Tm6sf2
Tma7 Tmem176b Tmem19 Tmem205 Tmsb4x Tmt1a Tstd1 Ttpa Txn1 Ubb-ps Uba52 Ugdh Ugt2b5 Vcp Vnn1 Wfdc21

Down-regulated or lower (284):
Stard4, Ndufc2, Msrb1, Acox1, Vdac2, Ppia, Fmo3, Eif4a1, Ttc36, Ces1c, Kyat3, Ppara, Stard7, Clta, Atp1b1, Acsl1, Qdpr, Usp2, Pah, Hsd17b2, Larp4b, Slc39a14, Cyp2c37, Acot3, Fads1,
Pcsk6, Dnajb9, Acsm1, Aldh1l1, Mlxipl, Phb2, Hmgcs1, Apoa4, Gpcpd1, Tkfc, Rdh9, MARC2, Serpinc1, LOC100503721, Fdps, Asl, Apoa5, Hmgcr, Serpina3m, Pltp, Cyp2a5, Msmo1, Nsdhl, 1810055G02Rik, Sult3a1,
Kng1, Hsd3b3, Slc38a2, Ifitm2, Adi1, BC094435, Mbnl1, Upp2, Fgg, Elovl6, Cyp26a1, Acly, Col18a1, Naca, Manf, Igfbp4, Txnip, G0s2, Gys2, Gm12191, Mknk2, Comt, Bnip3, Rgs16, Atf5,
Itih4, Ces1d, Morf4l2, Pank1, Sds, Elovl2, Abhd15, Slco1b2, Akr1c6, Gne, Lpin1, Cyp2c50, Gm13363, Ndufa6, Rnase4, Zfp36, Cyp3a13, Sfxn1, Ass1, Hc, Apoc4, Nudt7, Fads2, Ugt2b1, Acat2,
Sqle, Ubc, Gpt2, Abhd14b, Fasn, Bhmt, Dhcr7, Tef, Pklr, Homer2, C4b, Slc38a4, Dpyd, Scap, Rps25, Fdft1, Abcd3, Scd1, Apoc3, Cyp51, Ifitm3, Egr1, C8b, Sc5d, Lifr,
Tdo2, Fn1, Als2, Cyp2c54, Acss2, Cpq, Erg28, Eif5a, Gm9790, Ebp, Cyb5r3, Cox5a, Gjb2, Dbp, Aadac, Tfb2m, Slc27a5, Noct, Lonp1, Vkorc1, Slc2a2, Ppp1r15b, Fgl1, Cyb5a, Ttc39c,
Slc22a26, Fxyd1, Fabp5, Slc38a3, Inmt, Fga, Gm4354, Cebpb, Mrfap1, Atp5mc1, RAB1, Etfb, Cyp4a14, Azgp1, Xbp1, Apoa2, Pygl, Fabp1, Pim3, Reep6, Alas1, Cnn3, LOC630855, Tat, Slc27a2,
Cyp3a25, Ywhae, Srsf5, Cyp7a1, Rpl17, Gm4076, C3, Hamp2, Dhcr24, S100a1, Cps1, Gamt, Cyp27a1, Cebpa, F12, Gpam, Smoc1, Ptma, Cyp2d10, Igf1, Itih1, Ces1f, Timm23, Hp, Decr1,
Ahsg, Actg1, Angptl3, Chchd2, Cat, St3gal5, Hs6st1, GM3601, Rpl14, Srebf1, Uox, Ahcy, Ugt2a3, Cyp2d26, Hopx, Xdh, Sord, Ndrg2, Sar1b, Thrsp, Slc26a1, Cyp17a1, Slco1a4, Dgat2, Ptp4a1, Nr1h4,
Gstt3, Erdr1x, Cyp2f2, Deptor, Keg1, Prodh, Mmut, Serpina6, Rpl36a, Sdc2, Creb3l3, Glul, Cct6a, Picalm, Gsto1, Haao, BC089597, Elovl5, Ldlr, Por, Ca3, Lamp1, Ivns1abp, Pxmp2, Nat8f1,
Gpld1, Herpud1, Lpin2, Cyp2c23, Slc25a47, Sgip1, Cyp2c68, Slc37a4, Slc10a1, Arg1, Pon1, Npc2, Pcyt2, Hagh, Got1, Ddx3x, Fkbp5, Tecr, Mtss1, Amacr, Mat1a, Mup3, Tm7sf2, Fgb, Hspa5,
Sult2a2, Plpp3, Phlda1, Hsd3b6, Eif4g2, Itih3, Fmo5, Idi1

Set: Wilson disease DOID-893 mouse GSE5348 sample 966
Study: GSE5348
